# TAK-901_J82

Organism: Homo sapiens
Source: Harmonizome dataset Tahoe Therapeutics Tahoe 100M Perturbation Atlas
Set type: drug perturbation
Association: gene-drug perturbation associations by differential expression of gene following drug perturbation
Measurement: gene expression by RNA-seq

TAK-901 perturbation in J82 cell line (Tahoe Therapeutics)

Increased expression (100):
- MT2A (metallothionein 2A)
- SERPINE1 (serpin family E member 1)
- PLOD2 (procollagen-lysine,2-oxoglutarate 5-dioxygenase 2)
- FTH1 (ferritin heavy chain 1)
- HSP90AA1 (heat shock protein 90 alpha family class A member 1)
- NALF1 (NALCN channel auxiliary factor 1)
- CD44 (CD44 molecule (IN blood group))
- EXT1 (exostosin glycosyltransferase 1)
- ENO1 (enolase 1)
- FN1 (fibronectin 1)
- B2M (beta-2-microglobulin)
- IGFBP3 (insulin like growth factor binding protein 3)
- GAPDH (glyceraldehyde-3-phosphate dehydrogenase)
- AKAP12 (A-kinase anchoring protein 12)
- HLA-B (major histocompatibility complex, class I, B)
- RPS6 (ribosomal protein S6)
- MYH9 (myosin heavy chain 9)
- TRIO (trio Rho guanine nucleotide exchange factor)
- ASPH (aspartate beta-hydroxylase)
- HSP90AB1 (heat shock protein 90 alpha family class B member 1)
- FTL (ferritin light chain)
- LDHA (lactate dehydrogenase A)
- ANXA2 (annexin A2)
- POTEF (POTE ankyrin domain family member F)
- DST (dystonin)
- DCBLD2 (discoidin, CUB and LCCL domain containing 2)
- VIM (vimentin)
- ASAP1 (ArfGAP with SH3 domain, ankyrin repeat and PH domain 1)
- FNDC3B (fibronectin type III domain containing 3B)
- PABPC1 (poly(A) binding protein cytoplasmic 1)
- GBE1 (1,4-alpha-glucan branching enzyme 1)
- ERBIN (erbb2 interacting protein)
- PTK2 (protein tyrosine kinase 2)
- NAV2 (neuron navigator 2)
- ZSWIM6 (zinc finger SWIM-type containing 6)
- MAP1B (microtubule associated protein 1B)
- FLNB (filamin B)
- SRRM2 (serine/arginine repetitive matrix 2)
- AHNAK (AHNAK nucleoprotein)
- YWHAB (tyrosine 3-monooxygenase/tryptophan 5-monooxygenase activation protein beta)
- PKM (pyruvate kinase M1/2)
- LPP (LIM domain containing preferred translocation partner in lipoma)
- PODXL (podocalyxin like)
- RPS3 (ribosomal protein S3)
- ACTG1 (actin gamma 1)
- PHACTR1 (phosphatase and actin regulator 1)
- INTS6 (integrator complex subunit 6)
- SLIT2 (slit guidance ligand 2)
- RAI14 (retinoic acid induced 14)
- SET (SET nuclear proto-oncogene)
- TPM3 (tropomyosin 3)
- TPT1 (tumor protein, translationally-controlled 1)
- ABL2 (ABL proto-oncogene 2, non-receptor tyrosine kinase)
- RPL35A (ribosomal protein L35a)
- HNRNPA2B1 (heterogeneous nuclear ribonucleoprotein A2/B1)
- PRRC2C (proline rich coiled-coil 2C)
- TLE4 (TLE family member 4, transcriptional corepressor)
- RPLP2 (ribosomal protein lateral stalk subunit P2)
- KTN1 (kinectin 1)
- DIAPH3 (diaphanous related formin 3)
- GOLGB1 (golgin B1)
- DEK (DEK proto-oncogene)
- RPS8 (ribosomal protein S8)
- TMSB10 (thymosin beta 10)
- TXNRD1 (thioredoxin reductase 1)
- CALR (calreticulin)
- MBNL1 (muscleblind like splicing regulator 1)
- SMYD3 (SET and MYND domain containing 3)
- PALM2AKAP2 (PALM2 and AKAP2 fusion)
- RPL26 (ribosomal protein L26)
- CCND1 (cyclin D1)
- ZNF432 (zinc finger protein 432)
- EIF4G2 (eukaryotic translation initiation factor 4 gamma 2)
- ZBTB20 (zinc finger and BTB domain containing 20)
- STAT1 (signal transducer and activator of transcription 1)
- IMMP2L (inner mitochondrial membrane peptidase subunit 2)
- RNF213 (ring finger protein 213)
- MACF1 (microtubule actin crosslinking factor 1)
- YBX1 (Y-box binding protein 1)
- RPL11 (ribosomal protein L11)
- VCL (vinculin)
- TPI1 (triosephosphate isomerase 1)
- HSPD1 (heat shock protein family D (Hsp60) member 1)
- PTPRG (protein tyrosine phosphatase receptor type G)
- SMURF2 (SMAD specific E3 ubiquitin protein ligase 2)
- ZNF841 (zinc finger protein 841)
- TPM1 (tropomyosin 1)
- PDLIM5 (PDZ and LIM domain 5)
- VEGFA (vascular endothelial growth factor A)
- RACK1 (receptor for activated C kinase 1)
- SP100 (SP100 nuclear body protein)
- TFPI (tissue factor pathway inhibitor)
- PRKDC (protein kinase, DNA-activated, catalytic subunit)
- RBMS3 (RNA binding motif single stranded interacting protein 3)
- FLNA (filamin A)
- EGFR (epidermal growth factor receptor)
- CALD1 (caldesmon 1)
- CLIC4 (CLIC family member 4)
- SQSTM1 (sequestosome 1)
- NEDD4L (NEDD4 like E3 ubiquitin protein ligase)

Decreased expression (100):
HSPA5, TNFAIP3, UGCG, MT1X, ATP13A3, CXCL8, ANKRD10, USP3, SOD2, NUP58, NFKBIZ, NAMPT, LOX, SRP54, PPME1, HILPDA, RLF, CTSD, ERO1A, TAF1D, TFG, SUCO, WTAP, DENND4C, RAB18,
PJA2, FOXO3, CBFA2T2, RPS6KC1, WDR45B, PIK3C2A, TMEM39A, ICAM1, GOLT1B, SEC24A, ARL5B, SPAG9, QKI, TMEM263, HYCC2, TMEM41B, GPCPD1, TBC1D12, INSIG2, KDM3A, RAB1A, HLA-C, PPP1CB, TPD52, TSC22D2,
ELL2, SCD, UFM1, FBXO42, NUAK2, TTK, GPR107, DNAJC25, WSB1, NUP153, LCORL, PRPF39, B4GALT5, EIF2AK3, CD83, NPEPPS, CEP95, POSTN, COG6, PRRC1, PALS2, IER3IP1, ODF2, EED, RAB6A,
TAF13, RAB8B, OSER1, MORF4L1, CLEC1B, SEC22B, FOXK2, IL1A, MON2, CDA, KIAA2012, GNA13, SCFD2, MARCHF6, KDM5B, SH3BP5, TNFAIP6, CLINT1, ELP2, SLC25A36, TENT4A, PTX3, MIMS1, INSIG1, TP53BP2
